Gene list: Medroxyprogesterone acetate_SW 1271
Species: Homo sapiens
Database: Harmonizome dataset Tahoe Therapeutics Tahoe 100M Perturbation Atlas
Description: Medroxyprogesterone acetate perturbation in SW 1271 cell line (Tahoe Therapeutics)
Set type: drug perturbation
Association: gene-drug perturbation associations by differential expression of gene following drug perturbation
Measurement: gene expression by RNA-seq

Increased expression (100):
- BIRC3 (baculoviral IAP repeat containing 3)
- AKAP12 (A-kinase anchoring protein 12)
- ANGPTL4 (angiopoietin like 4)
- LDHA (lactate dehydrogenase A)
- DNER (delta/notch like EGF repeat containing)
- TGM2 (transglutaminase 2)
- PALM2AKAP2 (PALM2 and AKAP2 fusion)
- ESYT2 (extended synaptotagmin 2)
- MAP4K4 (mitogen-activated protein kinase kinase kinase kinase 4)
- EEF1G (eukaryotic translation elongation factor 1 gamma)
- EEF2 (eukaryotic translation elongation factor 2)
- TBC1D8 (TBC1 domain family member 8)
- MT2A (metallothionein 2A)
- TXNIP (thioredoxin interacting protein)
- ERRFI1 (ERBB receptor feedback inhibitor 1)
- AKAP13 (A-kinase anchoring protein 13)
- PDE4D (phosphodiesterase 4D)
- FKBP5 (FKBP prolyl isomerase 5)
- CCNL1 (cyclin L1)
- IRAK2 (interleukin 1 receptor associated kinase 2)
- FLNA (filamin A)
- LOC112694756 (uncharaterized LOC112694756)
- RPL4 (ribosomal protein L4)
- MICAL2 (microtubule associated monooxygenase, calponin and LIM domain containing 2)
- CRIM1 (cysteine rich transmembrane BMP regulator 1)
- GAPDH (glyceraldehyde-3-phosphate dehydrogenase)
- NUFIP2 (nuclear FMR1 interacting protein 2)
- PER1 (period circadian regulator 1)
- PKM (pyruvate kinase M1/2)
- KDM6B (lysine demethylase 6B)
- MRE11 (MRE11 double strand break repair nuclease)
- NAMPT (nicotinamide phosphoribosyltransferase)
- BAZ2A (bromodomain adjacent to zinc finger domain 2A)
- CREB5 (cAMP responsive element binding protein 5)
- HPCAL1 (hippocalcin like 1)
- ANKRD28 (ankyrin repeat domain 28)
- GPCPD1 (glycerophosphocholine phosphodiesterase 1)
- SLCO4A1 (solute carrier organic anion transporter family member 4A1)
- DUSP12 (dual specificity phosphatase 12)
- ATP13A3 (ATPase 13A3)
- RAB7A (RAB7A, member RAS oncogene family)
- DDX5 (DEAD-box helicase 5)
- ITPR3 (inositol 1,4,5-trisphosphate receptor type 3)
- KLF9 (KLF transcription factor 9)
- FLNB (filamin B)
- CD44 (CD44 molecule (IN blood group))
- FMNL2 (formin like 2)
- EXOC6B (exocyst complex component 6B)
- RNASEH2A (ribonuclease H2 subunit A)
- GABARAPL1 (GABA type A receptor associated protein like 1)
- BCL2L1 (BCL2 like 1)
- B2M (beta-2-microglobulin)
- MTCH1 (mitochondrial carrier 1)
- PUM2 (pumilio RNA binding family member 2)
- NFE2L1 (NFE2 like bZIP transcription factor 1)
- FTH1 (ferritin heavy chain 1)
- NPTN (neuroplastin)
- ITCH (itchy E3 ubiquitin protein ligase)
- NSRP1 (nuclear speckle splicing regulatory protein 1)
- INPP4A (inositol polyphosphate-4-phosphatase type I A)
- BAZ1A (bromodomain adjacent to zinc finger domain 1A)
- UBR4 (ubiquitin protein ligase E3 component n-recognin 4)
- SRRM2 (serine/arginine repetitive matrix 2)
- MAP2K1 (mitogen-activated protein kinase kinase 1)
- DGKD (diacylglycerol kinase delta)
- WNK1 (WNK lysine deficient protein kinase 1)
- ATXN7 (ataxin 7)
- RBM33 (RNA binding motif protein 33)
- GNAI2 (G protein subunit alpha i2)
- PDIA3 (protein disulfide isomerase family A member 3)
- ASXL2 (ASXL transcriptional regulator 2)
- POLR2A (RNA polymerase II subunit A)
- OSMR (oncostatin M receptor)
- ZC3HAV1 (zinc finger CCCH-type containing, antiviral 1)
- CPEB4 (cytoplasmic polyadenylation element binding protein 4)
- PRPF8 (pre-mRNA processing factor 8)
- HIPK1 (homeodomain interacting protein kinase 1)
- CTNNB1 (catenin beta 1)
- GALNT10 (polypeptide N-acetylgalactosaminyltransferase 10)
- EPAS1 (endothelial PAS domain protein 1)
- CUL2 (cullin 2)
- CCND3 (cyclin D3)
- ITGA3 (integrin subunit alpha 3)
- PABPC1 (poly(A) binding protein cytoplasmic 1)
- NCOR2 (nuclear receptor corepressor 2)
- LARP4 (La ribonucleoprotein 4)
- UBR3 (ubiquitin protein ligase E3 component n-recognin 3)
- ZNF148 (zinc finger protein 148)
- VPS13C (vacuolar protein sorting 13 homolog C)
- MTPN (myotrophin)
- TM9SF4 (transmembrane 9 superfamily member 4)
- VPS13B (vacuolar protein sorting 13 homolog B)
- BHLHE40 (basic helix-loop-helix family member e40)
- FKBP15 (FKBP prolyl isomerase family member 15)
- FN1 (fibronectin 1)
- FOSL2 (FOS like 2, AP-1 transcription factor subunit)
- POTEF (POTE ankyrin domain family member F)
- SMARCA5 (SNF2 related chromatin remodeling ATPase 5)
- PRIM2 (DNA primase subunit 2)
- WDR27 (WD repeat domain 27)

Decreased expression (100):
VIM TMSB10 HSP90B1 DST PTMA HSPA5 KCNMA1 ATXN1 FNDC3B IER3 HMGA2 PRKCA RSF1 HNRNPA2B1 AGAP1 CANX OGA AHNAK AKT3 ASXL1 SNX14 CALM2 HSP90AB1 IGFBP3 TPT1
KMT2E DTNA PARD3 TAF15 RAD51B PRSS23 VCL NUCKS1 GPC6 HNRNPH1 TCF12 RPLP1 ZNF609 SERPINE2 RAI14 LCORL CDK6 TIMP1 TOP2A UACA ARMH4 NAV2 PNISR NAP1L1 HILPDA
ATM LMO7 RBM39 SEMA3A SEMA4B PTK2 TRIP12 YWHAZ TAS2R14 ZFAND3 MAP3K2 ERBIN MEF2A MBNL1 NGLY1 FUS ATG7 CNOT2 UBE2E2 SCLT1 FXR1 SMYD3 GOLGA4 CTNNA1 DPYD
PCED1B TPX2 PLOD2 CKAP2 SDC4 DCBLD2 SRGAP1 MARCKS GNAS RABGEF1 FBXW11 AP3B1 NAV3 TRIO PJA2 WAC PDE8A TPM4 CCNH SMG1 ANO6 TIAM2 UTRN FTL TAX1BP1
